# TRIM

Organism: Homo sapiens
Source: Enrichr library LINCS L1000 Chem Pert Consensus Sigs
Set type: genes differentially expressed after treatment with a drug or compound
Resource: https://maayanlab.cloud/sigcom-lincs/#/Download

Up-regulated or higher (241):
PLA2G2A, TRAPPC3, CMC2, RACGAP1, PBX1, LGALS8, GTPBP8, SCGB2A2, ICMT, LDB3, STMN1, CXCL6, ZEB2, DDHD2, CD2, HADHB, SLC11A2, MXRA5, SACM1L, SAMSN1, FBXO7, SFN, MPP1, GZMK, PRF1,
CKB, C1R, ERLIN1, EGR3, ABAT, MT1G, GZMA, HSPA1A, ZBED2, RLF, EHD1, BCL2A1, ANKRD49, SLC15A2, NBL1, PFKFB3, FAM111A, SCGB1D2, UQCR10, DNAJC12, TMSB15A, FAM162A, SLC14A1, SC5D, LCN2,
CXCL1, S100A12, CSRP1, CRISP3, SELENOW, TAGLN, DCN, RRAGD, RAB1B, GYG1, ZWINT, EFHD1, CXCL8, VDAC3, RGS2, AKR7A2, BEX3, LAMTOR3, S100A8, CCL8, DGLUCY, LGR5, ARMCX6, TMEM127, HMGCR,
GINS2, S100A13, ANKRD46, CXCL2, TREM1, LGMN, LRRC17, SMCO4, IGLL1, WT1, NSL1, TAX1BP3, SCN3A, AURKA, FOXO4, JUP, CCL4, VAMP8, MSRB1, RDH11, CASP3, RRM2, S100A4, ADAMTS5, ATRAID,
PANK2, CPVL, PDS5B, LRRC15, ANKMY2, TRMT5, GNG10, PPIE, MYLK, MAGED1, NAA50, COA3, CERK, OLFM4, CCNB2, PSMA4, FAM171A1, SOBP, CLU, S100A9, EVI2A, TMEM97, P4HA1, PMF1, LHPP,
APOBEC3B, GSTO1, PSRC1, TMEM106C, UROD, LTA4H, SNX6, NDRG1, RBPJ, MCM5, UCHL1, CILP, CCL20, PDGFRL, SPP1, FOSB, SLC25A4, FBLN1, MT1M, BNIP3, GCH1, PPP3CB, LYRM1, IL1B, XK,
PPP2R3C, STX8, C3AR1, NAV3, HEBP1, HOXC6, VCAM1, CRIP1, CENPU, ALDH3A2, NDN, LAPTM4B, CCL5, COL11A1, MMP9, TMCO1, SLC25A11, SIDT2, PDGFRA, SST, COMP, AGA, MRPL20, NDRG3, ATP6V1D,
ALCAM, POLR2G, LDLRAD4, CDC20, AKAP7, GULP1, GALNT1, POLB, RBX1, HBB, PLOD2, ADM, CXCL3, CCL13, ARG2, RAB13, PARL, ERLIN2, PIN1, LPAR1, DLK1, GSTM3, MBNL1, GRWD1, NPY,
XCL1, TSPYL5, KRT15, RGS4, PCOLCE2, UCP2, SAMM50, IL7R, WASF1, PTTG1, BDH2, NFAT5, THYN1, CYTH1, GMPR, ABHD10, FPR1, GINS1, COCH, SLC25A14, LUM, TBC1D4, SERPING1, HDDC2, BST2,
CHN2, AREG, NEFH, C1S, GBP2, ALOX5, PFN2, LTF, GZMB, AK1, HSD17B11, CXCL13, GRB14, TRAPPC2L, MT1F, MEA1

Down-regulated or lower (246):
VWF, POSTN, TFPI2, BAX, CALCRL, IER5, TRAF4, SERPINA3, SLC6A14, CEBPB, OSMR, COL4A2, FDXR, NRCAM, DNAJB9, RBM39, LAPTM5, MIA, SPTBN1, TOMM20, AZGP1, XPOT, MFNG, ISG15, EPAS1,
SPRY4, HMGA1, RPIA, CEACAM5, UBE2H, SLC7A1, IFIT1, FAR2, PRNP, EIF2S3, GRPEL1, PTPRE, PON3, ANGPT2, APOE, LMO2, ASAP1, PTPRZ1, RNF128, ASCC3, ELAVL1, CHRNA9, FKBP5, CDSN, HSPA9,
CANX, EIF5, F2R, HERPUD1, RPF1, EIF5A, CDH5, OAS2, PODXL, TCP1, KCTD12, COL9A3, UFM1, MPDZ, PDE4B, RPL10, LRP4, TES, CALML5, PDAP1, EMX2, DAZAP2, COL4A1, KLF4, TGFA,
APLP2, CTNNA1, PXN, AKR1C1, TMEM259, SAMHD1, LPXN, UBR5, PBX3, GDF15, TRIB3, MYBL2, SLC39A6, SPRR3, PEA15, EDN1, AKR1C2, SLC25A5, MATR3, MDFIC, ITGA6, EMCN, GSN, HMOX1, AKR1C3,
TNFRSF10B, URI1, HOXB7, UGP2, CEBPG, CHD1, STC2, TMED10, SYBU, CRABP2, EPHB3, TENT5A, CFI, ACLY, CTSD, NPIPB3, OXA1L, SGK1, PHKA1, CAV2, HNRNPAB, LPL, IRS2, ERBB3, PDE8A,
CAPRIN1, ALDH3B2, RNASET2, TOB1, SGPP1, SIRPA, ITPRID2, DDR1, HEY1, WWTR1, NFIB, MECOM, LGALS1, SRSF1, ADH1B, GSTA1, COBL, ZMAT3, IFI44L, MOXD1, HSPA5, ABR, FRMD4A, SLC3A2, HIP1,
FHL2, FASN, P4HB, C1QBP, CALD1, CTTN, RGCC, IFI27, RAC2, TRIM22, ID3, GPRC5A, PTCH1, HLA-DPA1, FEZ1, ADAM15, SET, IFI6, KRT2, TNIK, RNH1, ZNF665, HDGFL3, PLAT, HACD3,
MGAT4B, MGLL, DNAJC10, AP2B1, CHAC1, NEDD9, OAS3, MBD2, TGFB1, FABP7, DDIT4, RBBP4, BHMT, ITPR3, LAMP3, YBX3, HEY2, CYP2J2, SIGMAR1, SLC16A1, MYC, SEL1L3, MYO1B, KANK1, CLIC4,
ID1, TLN1, GRK2, CAV1, RANBP9, SEC14L1, TAGLN2, FZD6, TFAP2A, ATF4, RAB5C, CHST2, NEBL, IGFBP3, RAPGEF5, PLPP3, SHC1, SPRY2, CYBA, HLA-B, RHOBTB3, UGT2B28, PIEZO2, ZYX, PDZD2,
MCAM, ATXN1, SPINK5, SERPINE1, MX1, SRSF10, IFI44, BSG, MFAP2, SRPX, FBN2, FBXW2, IPO7, TRAM1, PELI1, PPP5C, FN1, ITGA7, TGFBI, STK10, FRY
